lobelanidine
Homo sapiens, DSigDB

Evidence: expression signature from Connectivity Map microarrays

Down in PC3 cells (3):
NUCKS1, RAB2A, SPAG9

Up in PC3 cells (3):
SLC11A1, MET, ENPEP
